Organism: Homo sapiens
Source: Enrichr library LINCS L1000 Chem Pert
Set type: genes differentially expressed after treatment with a drug or compound
Resource: https://clue.io/

Up-regulated or higher (110):
NRIP1, SCD, DDX3Y, MGLL, GPR137B, CCND1, FGG, AAMDC, PYGL, WDTC1, PPM1H, PLA1A, DHCR24, TNFRSF10B, STEAP1, CDKN1C, HPGD, SERPINA5, COLEC12, GAS6, UGT2B28, ZNF91, SLC7A11, TBC1D8, LSS,
ACAT2, FADS1, QPCT, ME1, NPC1, IL6ST, AKR1C2, ACACA, MARCKS, CRISP3, MX2, CERS6, ALDOC, MVP, YPEL5, SERPINA3, IDI1, STOM, APOC1, FDFT1, KCNS3, FDPS, RUFY2, LDLR, DHCR7,
TBC1D9, HERPUD1, ARHGAP29, HMGCR, JMJD1C, RPS27L, SQLE, RDH11, MSMO1, MYO6, LIPA, TGM2, AKR1C3, NSDHL, F5, KLF4, LRP10, SLC1A1, ACLY, DPP4, CFB, GPC4, GPX2, CXCL5, RETREG1,
MTUS1, ADGRE5, CD46, CEACAM6, ABHD4, SPON2, SC5D, MINDY1, AMACR, G6PD, FADS2, CYP51A1, HSD17B11, AKR1C1, MEIS1, CCL20, SRPX, TWF2, SLC25A14, AGTR1, TPP1, ACSL3, MAP1B, QDPR, ERBB3,
HMGCS1, LRRFIP1, EBP, FGB, LPIN1, OXTR, TM7SF2, SFTPA2, ELOVL6, CYB5A

Down-regulated or lower (128):
- ACTG2 (actin gamma 2, smooth muscle)
- ANP32E (acidic nuclear phosphoprotein 32 family member E)
- APOBEC3B (apolipoprotein B mRNA editing enzyme catalytic subunit 3B)
- ARHGDIA (Rho GDP dissociation inhibitor alpha)
- ASPM (assembly factor for spindle microtubules)
- ATAD2 (ATPase family AAA domain containing 2)
- AURKA (aurora kinase A)
- AURKB (aurora kinase B)
- BIRC5 (baculoviral IAP repeat containing 5)
- BUB1 (BUB1 mitotic checkpoint serine/threonine kinase)
- CA2 (carbonic anhydrase 2)
- CADM1 (cell adhesion molecule 1)
- CCNA2 (cyclin A2)
- CCNB2 (cyclin B2)
- CDC20 (cell division cycle 20)
- CDC25A (cell division cycle 25A)
- CDC6 (cell division cycle 6)
- CDCA4 (cell division cycle associated 4)
- CDCA8 (cell division cycle associated 8)
- CDK1 (cyclin dependent kinase 1)
- CENPA (centromere protein A)
- CENPF (centromere protein F)
- CEP55 (centrosomal protein 55)
- CHEK2 (checkpoint kinase 2)
- CIT (citron rho-interacting serine/threonine kinase)
- CKS1B (CDC28 protein kinase regulatory subunit 1B)
- CKS2 (CDC28 protein kinase regulatory subunit 2)
- COL1A2 (collagen type I alpha 2 chain)
- COL3A1 (collagen type III alpha 1 chain)
- CXCL9 (C-X-C motif chemokine ligand 9)
- DBF4 (DBF4-CDC7 kinase regulatory subunit)
- DCK (deoxycytidine kinase)
- DEPDC1 (DEP domain containing 1)
- DHRS2 (dehydrogenase/reductase 2)
- DLGAP5 (DLG associated protein 5)
- DSCC1 (DNA replication and sister chromatid cohesion 1)
- ELANE (elastase, neutrophil expressed)
- ENC1 (ectodermal-neural cortex 1)
- ENPP2 (ectonucleotide pyrophosphatase/phosphodiesterase 2)
- ESPL1 (extra spindle pole bodies like 1, separase)
- EXOSC4 (exosome component 4)
- FANCG (FA complementation group G)
- FEN1 (flap structure-specific endonuclease 1)
- FOXM1 (forkhead box M1)
- GINS1 (GINS complex subunit 1)
- GINS2 (GINS complex subunit 2)
- GRWD1 (glutamate rich WD repeat containing 1)
- GTSE1 (G2 and S-phase expressed 1)
- H2AX (H2A.X variant histone)
- HMGB1 (high mobility group box 1)
- HMGB2 (high mobility group box 2)
- HMMR (hyaluronan mediated motility receptor)
- ID1 (inhibitor of DNA binding 1)
- ID3 (inhibitor of DNA binding 3)
- IGFBP7 (insulin like growth factor binding protein 7)
- KIF11 (kinesin family member 11)
- KIF14 (kinesin family member 14)
- KIF15 (kinesin family member 15)
- KIF18B (kinesin family member 18B)
- KIF20A (kinesin family member 20A)
- KIF23 (kinesin family member 23)
- KIF4A (kinesin family member 4A)
- KPNA2 (karyopherin subunit alpha 2)
- KRT17 (keratin 17)
- LMNB1 (lamin B1)
- LOC100505650
- LUM (lumican)
- MAD2L1 (mitotic arrest deficient 2 like 1)
- MCAM (melanoma cell adhesion molecule)
- MCM10 (minichromosome maintenance 10 replication initiation factor)
- MCM2 (minichromosome maintenance complex component 2)
- MCM3 (minichromosome maintenance complex component 3)
- MCM4 (minichromosome maintenance complex component 4)
- MCM6 (minichromosome maintenance complex component 6)
- MELK (maternal embryonic leucine zipper kinase)
- MRPL19 (mitochondrial ribosomal protein L19)
- MYBL1 (MYB proto-oncogene like 1)
- MYBL2 (MYB proto-oncogene like 2)
- MYOF (myoferlin)
- NCAPG (non-SMC condensin I complex subunit G)
- NCAPG2 (non-SMC condensin II complex subunit G2)
- NCAPH (non-SMC condensin I complex subunit H)
- NDC80 (NDC80 kinetochore complex component)
- NEIL3 (nei like DNA glycosylase 3)
- NEK2 (NIMA related kinase 2)
- OIP5 (Opa interacting protein 5)
- PBK (PDZ binding kinase)
- PCLAF (PCNA clamp associated factor)
- PDGFRA (platelet derived growth factor receptor alpha)
- PLK1 (polo like kinase 1)
- POLE2 (DNA polymerase epsilon 2, accessory subunit)
- POLG2 (DNA polymerase gamma 2, accessory subunit)
- POSTN (periostin)
- PRC1 (protein regulator of cytokinesis 1)
- PTTG1 (PTTG1 regulator of sister chromatid separation, securin)
- RACGAP1 (Rac GTPase activating protein 1)
- RFC3 (replication factor C subunit 3)
- RFC5 (replication factor C subunit 5)
- RHOBTB3 (Rho related BTB domain containing 3)
- RNASEH2A (ribonuclease H2 subunit A)
- RRM2 (ribonucleotide reductase regulatory subunit M2)
- RRS1 (regulator of ribosome synthesis 1)
- S100A2 (S100 calcium binding protein A2)
- S100A4 (S100 calcium binding protein A4)
- S100A6 (S100 calcium binding protein A6)
- SCRG1 (stimulator of chondrogenesis 1)
- SFRP1 (secreted frizzled related protein 1)
- SKP2 (S-phase kinase associated protein 2)
- SMC4 (structural maintenance of chromosomes 4)
- SPC25 (SPC25 component of NDC80 kinetochore complex)
- STMN1 (stathmin 1)
- TACC3 (transforming acidic coiled-coil containing protein 3)
- TFDP1 (transcription factor Dp-1)
- TK1 (thymidine kinase 1)
- TMPO (thymopoietin)
- TNNT1 (troponin T1, slow skeletal type)
- TOP2A (DNA topoisomerase II alpha)
- TPSAB1 (tryptase alpha/beta 1)
- TPSB2 (tryptase beta 2)
- TPX2 (TPX2 microtubule nucleation factor)
- TRIP13 (thyroid hormone receptor interactor 13)
- TYMS (thymidylate synthetase)
- UBE2C (ubiquitin conjugating enzyme E2 C)
- VPS72 (vacuolar protein sorting 72 homolog)
- VRK1 (VRK serine/threonine kinase 1)
- XIST (X inactive specific transcript)
- YKT6 (YKT6 vesicular SNARE protein)
- ZWINT (ZW10 interacting kinetochore protein)

Gene list: LJP009 HEPG2 24H-KIN001-127-10
